# Mitoxantrone (dihydrochloride)_CHP-212

Organism: Homo sapiens
Source: Harmonizome dataset Tahoe Therapeutics Tahoe 100M Perturbation Atlas
Set type: drug perturbation
Association: gene-drug perturbation associations by differential expression of gene following drug perturbation
Measurement: gene expression by RNA-seq

Mitoxantrone (dihydrochloride) perturbation in CHP-212 cell line (Tahoe Therapeutics)

Increased expression (100):
- VCL (vinculin)
- TLE4 (TLE family member 4, transcriptional corepressor)
- VMP1 (vacuole membrane protein 1)
- LSAMP (limbic system associated membrane protein)
- NFAT5 (nuclear factor of activated T cells 5)
- FMN1 (formin 1)
- EXT1 (exostosin glycosyltransferase 1)
- PTPRD (protein tyrosine phosphatase receptor type D)
- ZSWIM6 (zinc finger SWIM-type containing 6)
- PDE3A (phosphodiesterase 3A)
- ZBTB20 (zinc finger and BTB domain containing 20)
- PRKCA (protein kinase C alpha)
- LINGO2 (leucine rich repeat and Ig domain containing 2)
- LGR5 (leucine rich repeat containing G protein-coupled receptor 5)
- TMTC2 (transmembrane O-mannosyltransferase targeting cadherins 2)
- SIK2 (salt inducible kinase 2)
- KLHL13 (kelch like family member 13)
- PACS1 (phosphofurin acidic cluster sorting protein 1)
- PLAT (plasminogen activator, tissue type)
- GREM2 (gremlin 2, DAN family BMP antagonist)
- NRG1 (neuregulin 1)
- MYH9 (myosin heavy chain 9)
- CALD1 (caldesmon 1)
- CACNA2D1 (calcium voltage-gated channel auxiliary subunit alpha2delta 1)
- SMYD3 (SET and MYND domain containing 3)
- FNDC3B (fibronectin type III domain containing 3B)
- PLPP1 (phospholipid phosphatase 1)
- FNDC3A (fibronectin type III domain containing 3A)
- GLCCI1 (glucocorticoid induced 1)
- TPST1 (tyrosylprotein sulfotransferase 1)
- TPM1 (tropomyosin 1)
- THSD4 (thrombospondin type 1 domain containing 4)
- FERMT2 (FERM domain containing kindlin 2)
- REV3L (REV3 like, DNA directed polymerase zeta catalytic subunit)
- PCBP3 (poly(rC) binding protein 3)
- ADAMTS1 (ADAM metallopeptidase with thrombospondin type 1 motif 1)
- STAT3 (signal transducer and activator of transcription 3)
- PLEKHA5 (pleckstrin homology domain containing A5)
- GAPDH (glyceraldehyde-3-phosphate dehydrogenase)
- LRFN5 (leucine rich repeat and fibronectin type III domain containing 5)
- ADGRB3 (adhesion G protein-coupled receptor B3)
- MEF2A (myocyte enhancer factor 2A)
- MBD5 (methyl-CpG binding domain protein 5)
- PTPRM (protein tyrosine phosphatase receptor type M)
- TCF7L2 (transcription factor 7 like 2)
- ITPRID2 (ITPR interacting domain containing 2)
- SLIT2 (slit guidance ligand 2)
- PDLIM5 (PDZ and LIM domain 5)
- ASCC3 (activating signal cointegrator 1 complex subunit 3)
- ANTXR1 (ANTXR cell adhesion molecule 1)
- FBXL17 (F-box and leucine rich repeat protein 17)
- SLITRK6 (SLIT and NTRK like family member 6)
- RAD51B (RAD51 paralog B)
- PPFIBP1 (PPFIB scaffold protein 1)
- NPAS2 (neuronal PAS domain protein 2)
- PTEN (phosphatase and tensin homolog)
- CNTN4 (contactin 4)
- ACTN1 (actinin alpha 1)
- FAM219A (family with sequence similarity 219 member A)
- INTS6 (integrator complex subunit 6)
- AMOTL1 (angiomotin like 1)
- EGR1 (early growth response 1)
- STK38L (serine/threonine kinase 38 like)
- AKAP12 (A-kinase anchoring protein 12)
- KCTD16 (potassium channel tetramerization domain containing 16)
- MACF1 (microtubule actin crosslinking factor 1)
- HIVEP2 (HIVEP zinc finger 2)
- LPP (LIM domain containing preferred translocation partner in lipoma)
- RSF1 (remodeling and spacing factor 1)
- ARHGAP42 (Rho GTPase activating protein 42)
- FRMD4A (FERM domain containing 4A)
- PBX1 (PBX homeobox 1)
- MBTD1 (mbt domain containing 1)
- RASSF8 (Ras association domain family member 8)
- ANKRD17 (ankyrin repeat domain 17)
- FAM107B (family with sequence similarity 107 member B)
- NBEA (neurobeachin)
- BPTF (bromodomain PHD finger transcription factor)
- STXBP4 (syntaxin binding protein 4)
- TRPC1 (transient receptor potential cation channel subfamily C member 1)
- PTPRK (protein tyrosine phosphatase receptor type K)
- CADM1 (cell adhesion molecule 1)
- NR4A3 (nuclear receptor subfamily 4 group A member 3)
- THBS1 (thrombospondin 1)
- PARP14 (poly(ADP-ribose) polymerase family member 14)
- PCDH17 (protocadherin 17)
- MINDY2 (MINDY lysine 48 deubiquitinase 2)
- ZCCHC7 (zinc finger CCHC-type containing 7)
- ZNF148 (zinc finger protein 148)
- SLC2A3 (solute carrier family 2 member 3)
- MAPK8 (mitogen-activated protein kinase 8)
- ARID5B (AT-rich interaction domain 5B)
- PICALM (phosphatidylinositol binding clathrin assembly protein)
- BCAS3 (BCAS3 microtubule associated cell migration factor)
- SMURF2 (SMAD specific E3 ubiquitin protein ligase 2)
- RBFOX2 (RNA binding fox-1 homolog 2)
- RBMS3 (RNA binding motif single stranded interacting protein 3)
- TCF12 (transcription factor 12)
- TENT5A (terminal nucleotidyltransferase 5A)
- ADARB1 (adenosine deaminase RNA specific B1)

Decreased expression (100):
- DDX1 (DEAD-box helicase 1)
- LPIN1 (lipin 1)
- PTMA (prothymosin alpha)
- HSPA5 (heat shock protein family A (Hsp70) member 5)
- COL1A1 (collagen type I alpha 1 chain)
- TRIB2 (tribbles pseudokinase 2)
- NDRG1 (N-myc downstream regulated 1)
- VIM (vimentin)
- LMNA (lamin A/C)
- ACTG1 (actin gamma 1)
- NUCKS1 (nuclear casein kinase and cyclin dependent kinase substrate 1)
- RPS24 (ribosomal protein S24)
- MDM2 (MDM2 proto-oncogene)
- AHNAK (AHNAK nucleoprotein)
- COL3A1 (collagen type III alpha 1 chain)
- OGA (O-GlcNAcase)
- TPT1 (tumor protein, translationally-controlled 1)
- RPL38 (ribosomal protein L38)
- RPS6 (ribosomal protein S6)
- RPLP0 (ribosomal protein lateral stalk subunit P0)
- PABPC1 (poly(A) binding protein cytoplasmic 1)
- GOLGA4 (golgin A4)
- RPL23 (ribosomal protein L23)
- S100A6 (S100 calcium binding protein A6)
- MAP1B (microtubule associated protein 1B)
- CCND1 (cyclin D1)
- ANXA2 (annexin A2)
- LDHA (lactate dehydrogenase A)
- ZMYM2 (zinc finger MYM-type containing 2)
- HSP90B1 (heat shock protein 90 beta family member 1)
- WDR45B (WD repeat domain 45B)
- NAP1L1 (nucleosome assembly protein 1 like 1)
- EIF3E (eukaryotic translation initiation factor 3 subunit E)
- MATR3 (matrin 3)
- ZNF292 (zinc finger protein 292)
- UBE2O (ubiquitin conjugating enzyme E2 O)
- CDH10 (cadherin 10)
- HMGA1 (high mobility group AT-hook 1)
- GNAS (GNAS complex locus)
- IARS1 (isoleucyl-tRNA synthetase 1)
- SMAD3 (SMAD family member 3)
- H3-3B (H3.3 histone B)
- USP3 (ubiquitin specific peptidase 3)
- CALM2 (calmodulin 2)
- SLC8A1 (solute carrier family 8 member A1)
- SLC25A36 (solute carrier family 25 member 36)
- SEPTIN2 (septin 2)
- RPL34 (ribosomal protein L34)
- AOPEP (aminopeptidase O (putative))
- WDR43 (WD repeat domain 43)
- TULP4 (TUB like protein 4)
- SEPTIN7 (septin 7)
- DDX5 (DEAD-box helicase 5)
- KDM3A (lysine demethylase 3A)
- LMAN1 (lectin, mannose binding 1)
- NPEPPS (aminopeptidase puromycin sensitive)
- POTEF (POTE ankyrin domain family member F)
- PARP4 (poly(ADP-ribose) polymerase family member 4)
- NCAM2 (neural cell adhesion molecule 2)
- NAMPT (nicotinamide phosphoribosyltransferase)
- TOMM20 (translocase of outer mitochondrial membrane 20)
- SEPTIN9 (septin 9)
- GARS1 (glycyl-tRNA synthetase 1)
- UBE2Z (ubiquitin conjugating enzyme E2 Z)
- XPO1 (exportin 1)
- EIF3A (eukaryotic translation initiation factor 3 subunit A)
- CALU (calumenin)
- EPS8 (EGFR pathway substrate 8, signaling adaptor)
- GPHN (gephyrin)
- TARS1 (threonyl-tRNA synthetase 1)
- RREB1 (ras responsive element binding protein 1)
- IQGAP1 (IQ motif containing GTPase activating protein 1)
- CSDE1 (cold shock domain containing E1)
- HSPD1 (heat shock protein family D (Hsp60) member 1)
- FTH1 (ferritin heavy chain 1)
- FKBP10 (FKBP prolyl isomerase 10)
- DYNC1H1 (dynein cytoplasmic 1 heavy chain 1)
- EIF5B (eukaryotic translation initiation factor 5B)
- IST1 (IST1 factor associated with ESCRT-III)
- DDIT4 (DNA damage inducible transcript 4)
- SCAF11 (SR-related CTD associated factor 11)
- TNPO1 (transportin 1)
- RPS8 (ribosomal protein S8)
- GDF15 (growth differentiation factor 15)
- UQCRB (ubiquinol-cytochrome c reductase binding protein)
- RAD21 (RAD21 cohesin complex component)
- NME2 (NME/NM23 nucleoside diphosphate kinase 2)
- ARPC2 (actin related protein 2/3 complex subunit 2)
- RPS16 (ribosomal protein S16)
- RPS25 (ribosomal protein S25)
- PA2G4 (proliferation-associated 2G4)
- CD36 (CD36 molecule (CD36 blood group))
- HMGB1 (high mobility group box 1)
- CCDC57 (coiled-coil domain containing 57)
- LAMC2 (laminin subunit gamma 2)
- SYNJ2 (synaptojanin 2)
- RNF213 (ring finger protein 213)
- ENO1 (enolase 1)
- RPS27A (ribosomal protein S27a)
- KCNMA1 (potassium calcium-activated channel subfamily M alpha 1)
